# CRCGN008_HEPG2_24H:P09

Organism: Homo sapiens
Source: Harmonizome dataset Carcinogenome Chemical Perturbation Carcinogenicity Signatures
Set type: small molecule perturbation
Association: gene-small molecule perturbation associations by differential expression of gene following small molecule perturbation
Measurement: gene expression by L1000 assay

BRD-K63993117 10.15 um perturbation at 24 h in HEPG2 (Carcinogenome)

Increased expression (51):
MCM3, NOSIP, CBR3, STK10, ADRB2, PPARG, INPP4B, WDR7, GPER1, DMTF1, EGF, SCARB1, VGLL4, PIP4K2B, NT5DC2, NUCB2, JADE2, MTERF3, SFTPB, LRP10, ECD, POLE2, ICE1, RPS6KA1, CCDC86,
ALDOC, SMARCD2, MRPS2, PCBD1, BIRC2, MOSPD3, PITPNC1, ADAM10, RAB31, RALGDS, AP5M1, SOCS2, LOC124907782, ZDHHC6, DNAJC24, LRP5, MAD1L1, SACM1L, BNIP3, ARFIP2, GOLGA8F, TBC1D4, SORBS3, SREBF1, CLPX,
H2AZ2

Decreased expression (33):
ZNF586, CDC20, TUBB6, ITFG1, CCNB2, PSMD2, PLEKHJ1, ST6GALNAC2, FAIM, TCEAL4, CRYZ, SCAND1, ZIM3, CLIC4, EAPP, ACAA1, ATF5, ZNF93, BCAS2, PPP2R3C, TOMM34, PRPF4, G3BP1, SPAG4, GDF3,
SEC22B, TOR1A, ITGB1BP1, HSPA1A, AMH, SLC28A3, TREH, FBXL12
